# Hinokitiol

Organism: Homo sapiens
Source: Enrichr library LINCS L1000 Chem Pert Consensus Sigs
Set type: genes differentially expressed after treatment with a drug or compound
Resource: https://maayanlab.cloud/sigcom-lincs/#/Download

Up-regulated or higher (247):
KLF5, TGFBI, DST, COXFA4L2, GJA1, PDK1, ADAM9, CA2, BNIP3, CTSB, MSMO1, COL4A5, HILPDA, RIOK3, SH3BGR, PPFIA4, SOD2, CEACAM1, RPS4Y1, SLC6A8, HECA, UGDH, ENO2, GADD45A, EGLN3,
PLPP3, CBS, RLF, BNIP3L, PFKL, HERPUD1, PFKFB3, MMP12, PPP1R15A, TNNT1, PER1, SLC26A3, SH3BGRL, GSTM3, ALDOC, LEF1, AREG, P4HA1, CLCN3, FEZ1, TSC22D3, FOSL2, AK4, MAN2A1, IRS2,
PLAT, VEGFA, TACC1, MUC5B, DKK3, EGR3, PGM1, ISG20, CXADR, SEMA3C, KDM5D, MYBPC1, NPDC1, PIEZO1, DEAF1, AKR1B10, CELSR2, FBXO11, SLC16A1, SLC7A11, SERINC1, CDKN1A, MBOAT7, P4HB, SIK1,
AOC1, PLOD1, DDIT4, HEPH, GCLC, SEC14L1, ABCC1, SLC7A1, INSIG2, NEDD9, MXI1, SCGB2A2, PTHLH, MN1, KRT5, AKR1C2, PLCB1, PSAT1, CA4, FASN, IER5, CLCA4, DUSP5, GREB1, MME,
SCD, SLC7A5, GOLGA8A, GYS1, CADM1, ATF4, SYBU, CXCL8, FEM1C, ACKR3, LAMB3, SPOCK1, MT3, BHLHE40, ATF3, SERPINA1, PGAM1, SPRY1, GPI, OLFM1, S100A9, BEND5, CKB, SLC2A3, HSPA13,
P4HA2, ATP2A2, FAM162A, CSRP2, RNH1, ARHGEF2, CCNG2, GGH, HMOX1, CST1, MAP2K1, RAPGEF2, GPX2, IFRD1, TMEM45A, RCAN1, DDX3Y, PLD3, CCND2, GLRX, EGLN1, ASPH, OS9, COL4A6, ANKRD11,
EIF1AY, IGFBP3, FXYD3, PLOD2, TGFA, GPM6A, BEX1, MAOA, ITPRID2, TBC1D9B, TUBB2B, S100A8, HK2, LRP4, HBB, APOD, SYT1, CA12, VLDLR, JUP, CD99, STC2, TNIP1, ADCY1, DSP,
ASNS, MAP1LC3B, MKNK2, NTRK2, GBE1, TFAP2A, GPM6B, SLC30A1, DPYSL4, DENND5A, MTHFD2, SPARC, LOX, NDRG1, FGG, SLC2A1, PPP1R3C, KYNU, PRKAR2B, NRCAM, TSPAN7, HLA-B, NFE2L1, FOXF2, DNAJB9,
CAMK2N1, KLF10, FLNA, HLA-C, PGD, PMAIP1, ZBTB16, JUNB, PGK1, CEACAM7, PDZD8, AKR1C1, TFRC, KRT20, NUPR1, IGFBP5, GNAS, ATP1A2, TMEM158, JMJD6, MMP10, SLC38A1, CA9, MAFF, DUSP3,
STC1, KDM3A, NRN1, AKR1C3, CCL20, SPAG4, GREM1, PKM, CD9, ADM, ITM2C, SLC39A14, SELENOP, FTH1, FABP1, SAT1, BMP2, NAMPT, NFIL3, PDIA3, ERO1A, TTC3

Down-regulated or lower (245):
ABHD10, ACP5, ADGRF5, ADGRG6, ADIRF, AIMP2, ALDH1A1, ALDH1A3, ALDH3B2, ANGPT1, ANPEP, ARHGAP15, ARHGDIB, ARMCX6, ATP5MC1, AURKA, BAG2, BGN, BIRC5, BUB1, CANT1, CAVIN3, CCL18, CCL19, CCNA2,
CCR1, CCR2, CCR5, CCR7, CD48, CD84, CD8A, CDC20, CDCA3, CDCA4, CDKN2C, CDKN3, CEP55, CGA, CHMP4A, CKS2, CLDN10, CLTA, CLU, COA3, COL6A3, COMMD8, COPS5, COX16, CPVL,
CTSC, CXCL10, CXCL12, CXCL13, CYP4B1, DDX39A, DIMT1, DKC1, DKK1, DLGAP5, DNAAF2, DNMT3B, DPYD, EHD1, EIF3H, ELK3, EML4, ENG, EPB41L4B, ERH, EVI2A, FABP5, FADD, FAM50B, FASTKD1,
FASTKD3, FBP1, FIS1, FPR3, GALNT6, GATM, GEMIN6, GGCT, GIMAP4, GIMAP6, GLS, GPN1, GPR171, GRWD1, GTF3A, GUCY1A1, GZMA, GZMK, HERC5, HERC6, HLA-DQA1, HMMR, HOXC6, HSPH1, ICAM2,
IFI44, IFI44L, IFIH1, IFIT1, IFIT2, IFIT3, IFIT5, IFT57, IGF1, IKBKE, ISG15, ITPA, KCTD12, KIF14, KIF20A, KPNA2, LACTB2, LAMP3, LAPTM4B, LMCD1, MAGEA12, MAGEA3, MAGEA6, MAGOH, MAMLD1,
MCOLN1, MCTP1, METTL17, MGP, MKNK1, MOK, MPP1, MRFAP1L1, MRPL15, MRPL2, MRPL20, MRPL3, MRPL57, MRPL58, MRPS16, MRPS28, MRTO4, MT1E, MX1, MX2, NCKAP1L, NDUFAF4, NDUFS6, NECTIN3, NEK2,
NGDN, NMI, NOC3L, NOL11, NOP16, NOP56, NPM3, OAS2, OLFML2B, ORC5, OSGEP, OXLD1, PAK1IP1, PARP12, PBK, PFDN2, PLA2G7, PLAAT3, PLAAT4, PLAC8, PLK1, PMM2, PNO1, POLE2, POLG2,
POLR2I, PON3, POSTN, PPFIBP2, PRMT5, PRPF19, PSMB5, PSMB8, PSMC1, PTGDS, PTGES, PUM3, PWP1, RARRES1, REC8, RNASE6, RPA3, RPIA, RRAS2, RRP9, RRS1, RUFY3, RUVBL1, SCEL, SCGB1A1,
SERPINB9, SFRP4, SGPP1, SHLD2, SHQ1, SLC34A2, SLC7A7, SLIRP, SNRPB2, SNRPD1, SNRPE, SNRPG, SP110, SRSF1, SRSF7, SS18L2, STAT4, TACC3, TAF9B, TARP, TEFM, TEX10, TFCP2, TIMM10, TIMM13,
TIMM9, TLR5, TMCO6, TPSB2, TPX2, TRIP13, TRMT11, TRMT112, TRMT13, TTC27, UBE2C, UMPS, UQCR10, VAMP8, WDR12, WDR3, WDR74, ZNF22, ZNF544, ZNF593
